Organism: Homo sapiens
Source: CM4AI KOLF21J CRISPRi Gene Perturbation Atlas, Harmonizome

Up-regulated genes (289):
ABLIM3 ACOT1 ACTL10 ACTL8 ADAD2 ADAM7 ADGRD2 ALKBH4 ALS2CL ALX3 ANGPTL7 ANKRD37 ANXA10 APCDD1L APOA1 APOC1 ARHGAP9 ARL13A ASAH1 ASCL5 ATP2B3 ATP5MGL B3GNT8 BDKRB2 BRDT
BSX C15orf61 C1GALT1C1L C2CD4B C5orf34 C6orf163 CALR3 CAMK1G CARNMT1 CASR CATSPERT CCDC166 CCDC170 CCDC81 CCHCR1 CCNB3 CD101 CD164L2 CD27 CD8B CDC14A CDC20B CDK6 CFAP46 CIROZ
CIST1 CLC CLDN23 CLNK CLOCK CNBD1 CNTN5 COL11A2 COL17A1 CPLANE2 CRTAM CUX1 CXCL14 CXCR5 CYP3A43 DEFB131B DMBX1 DMRT3 DRC1 DRC12 DSG3 DYSF DZIP3 ECH1 EFCC1
EIF4E1B EMX2 ENG EPPIN ERAS ESR1 EYA3 EYA4 F13A1 FAIM2 FAM107A FAM167A FAM90A1 FCER1G FCER2 FCGR2A FDX2 FNDC9 FSHR GADL1 GAREM2 GASK1B GBX1 GDF9 GDPD3
GFY GIP GJD2 GLRA1 GLUD2 GNMT GPHA2 GPR146 GRM6 H3-7 H3C14 HCCS HCK HGF HINT3 HPSE HSPA1L IGFBP7 IGFL4 IGSF6 IL17B INSL3 IRX5 ISL1 ITGAD
ITIH4 ITLN2 JMJD7 KCTD4 KIDINS220 KLHL42 KPNA1 LAMB3 LBR LGALS4 LGI1 LIF LMBRD1 LOC124901449 LRRC51 LSM3 LTBP2 LURAP1L LY6K MAMDC2 MAOB MAPK11 MARCOL MATN4 MCCD1
MCU MIA2 MIXL1 MMEL1 MRAP MRPL4 MTA2 MTG1 MUC1 MUSK MYH1 MYL5 MYL7 MYOF MYORG MYOT NEURL1 NFATC2 NGEF NINL NOL3 NPIPB15 NPIPB9 NPPC NTN5
NWD2 NXPH4 ODAD1 OR56A3 OR9H1 OSBP OTUD6B PADI1 PADI2 PAWR PCDHGB1 PCSK4 PDE6C PHYHIPL PKD1L3 PLA2G2C PLAC1 POTEI PPP1R36 PPP2R2B PPP2R3A PRAP1 PRCD PRKAB1 PRKAG1
PRR35 PTP4A3 R3HDM4 RAMACL RBM18 RCHY1 RDH16 REN RFPL2 RHOU RIBC2 RIN1 RIN3 RNF112 RNLS ROM1 RPL7A RPS25 RUFY4 S100A10 S100A2 SAMD5 SCARA5 SEMA7A SERPINA5
SFN SLC22A16 SLC22A25 SLC25A6 SLC5A7 SLC6A2 SLC8A3 SMPX SOAT1 SPACDR SPATC1 SPHK1 SPIN2B SPINK6 SRL SRPK3 STX19 TAMALIN TBC1D21 TBPL2 TFG TIE1 TIGD2 TMEM160 TMEM191C
TMEM213 TMEM88 TMEM9B TMIGD3 TNFRSF18 TNFSF9 TNN TPGS1 TPST2 TRHR TRIM56 TRIM73 TRIO TRPM1 TSPAN32 TTC23L TTLL5 UBR3 USP35 VCX VIM VMAC VPREB3 VPS41 WDR4
WNK4 ZAR1L ZDHHC17 ZFAND5 ZNF121 ZNF233 ZNF383 ZNF492 ZNF496 ZNF572 ZNF578 ZNF599 ZPLD1 ZW10

Silenced gene: NDUFB6
